Gene list: AA-23-FM46_10uM (part 1 of 2)
Species: Homo sapiens
Database: Harmonizome dataset NIBR DRUG-seq U2OS MoA Box Gene Expression Profiles
Description: Dose=10uM, Dacinostat, HDAC 1/2/3/6/8/10/11;Histone Deacetylase (HDAC) Inhibitors;Apoptosis Inducers;Antimitotic Drugs targeting HDAC9, HDAC6, HDAC5, HDAC7, HDAC8, HDAC11, HDAC10 (Novartis, 6445533)
Link: https://pubchem.ncbi.nlm.nih.gov/compound/6445533
Set type: drug perturbation
Association: gene-drug perturbation associations by differential expression of gene following drug perturbation
Measurement: gene expression by RNA-seq

Increased expression (1313):
CYP4F2, TIMP1, MT1E, IRGM, MT1X, MT2A, ISG15, RPS5, EEF1D, SLC25A21, CLU, PRDX1, NEFH, RPL28, GAST, CYP4F3, ATP6V0B, SQSTM1, NOSIP, GPX4, RPL18, LOC112694756, PLK5, HBA2, PHLDA2,
POLR2L, TMPRSS9, EGFL7, CCN2, RPS18, ZNHIT1, COX6A1, DISP3, BLVRB, RPL3L, MMP10, TMEM205, STMN4, UBB, RPS10, RRM2, UBA52, SLC6A3, MRPL13, DHRS2, DCXR, MT3, DLL4, HPCAL1, MICA,
BAIAP2, CKB, SHD, MAP2K3, RPL19, TNFSF9, RPL36, RPL18A, PLIN5, DNAJB1, SEC14L5, FLNC, HBA1, HRH3, DNAH3, SDC4, PLK3, HSPA1A, ARC, ATG4B, MSRB1, RPLP2, P4HB, ATP1B2, RPL23,
ZNRD2, GSTP1, TUBB4B, OAZ1, FAM89B, DYNLL2, CHGA, UBL5, ASMTL, PCSK1N, RPS21, RPS9, DRC7, VGF, PMM1, GRN, RPL38, EIF4A3, FTCD, CSF3, AVPI1, PNPLA2, RPL35, ELOF1, CTSB,
RPS3, DUSP2, IFI30, ANTKMT, PMEL, RNASEH2A, TUSC2, RPL27, ADRM1, ELOB, METRNL, ARID5A, RPS15, FAU, NR4A1, PIM3, NDUFV1, TCN2, CARHSP1, PLA2G15, TGFB1, IER2, SRXN1, DEF8, IFT22,
MMP1, GNB1L, NXF1, ATG101, ATOX1, TUBB2B, CGREF1, LRWD1, TUBB2A, NDUFA2, YKT6, PTPN1, PRPH2, GADD45B, ALDOC, PARP16, SERTAD1, AAMDC, GAPDH, RPL29, ACOT7, PRR20G, RPL32, MT1B, RPS28,
SUPT5H, TPRN, TK1, CPA4, SERPINB2, SREBF1, BOLA2B, ATP6V0D1, CRISPLD2, EHD1, ARFGAP1, SF3B5, AREG, CHLSN, MRPL55, IZUMO4, ARRDC4, RPL37, RNF114, SIRT7, THEM6, PRADC1, ATG2A, RPS16, EIF3C,
KLC3, APEH, CBX4, FOS, GSTT2, AQP3, FOSB, MAP1LC3B, RNF138, HDAC5, CIB1, MT1H, CEP131, IL11, CIAO2B, KATNB1, CHST8, RPS19, NDRG1, FDFT1, MAFF, SLC2A3, CCS, GOLGA7B, IER3,
DDIT3, SFTPA2, CALN1, TFIP11, TXNDC17, RALY, RHBDD2, ASB6, SSR4, TRIM9, COL26A1, VDAC2, NGFR, TMEM198, RSL24D1, BIRC3, A1BG, SYN1, MAPT, RRAD, ARL4D, APLP2, RND1, MFSD12, DBI,
GPAA1, CYP1A1, ADCK5, PCNX4, PIKFYVE, ARL14, TACC1, ASL, TXNIP, HLA-DMB, NPPC, POTEJ, MKNK2, PLAUR, COX4I1, ALAD, CSRP1, CDC37, SLC39A3, TTC9B, EPHB3, RPL26, RPUSD1, SERPINE1, SNAI3,
STC1, SNAP29, NPRL2, CCND3, GCAT, IPO13, CDK2AP2, XIRP1, CARD19, TENT5B, GABRD, SNRNP25, MCL1, CDPF1, C19orf81, HMGCS1, PER1, LSR, LMBR1, LPCAT3, GM2A, SLC52A2, MAP1LC3B2, PCID2, SCRT1,
HLA-DMA, SYT5, TUBA4A, ETFB, ATP5MC3, COX5B, IGSF8, HS3ST6, TMEM190, REEP6, PHOSPHO1, SPEF1, C11orf96, SLC25A4, PAEP, CRYM, ATP5F1D, NDUFV3, EIF4EBP2, HAP1, HES6, CHST12, ACAA1, ING1, CHTF18,
NAA38, CREB3L4, MRPL41, SYP, PI4K2A, RPLP1, CPLX1, RUVBL2, RHOB, BCL2L12, LPIN1, PLCD1, CHCHD7, ZFP90, KHK, MAFK, EDF1, CRLF1, PCMT1, CSRNP1, TNFRSF10B, EZR, OSER1, RNF181, ROGDI,
PLEKHO2, COPE, RPS24, SELENOM, EIF3L, POLR2F, SYNGR2, NFKBIE, ZCCHC17, MPV17L2, SIGIRR, KLF2, LRPAP1, TINAGL1, SMARCD2, OCEL1, UFD1, KRTAP3-1, SOX8, TMEM141, CRTAC1, PRKCG, BOP1, GDE1, NAA10,
CDC20, ALAS1, CYSRT1, ABTB1, PHKG2, RAB3A, TIMP2, TALDO1, DNAI1, JPT1, GABARAPL2, EID3, ACOT1, HLA-A, POP5, MRNIP, NATD1, RPL36AL, TPT1, FSCN1, SNX8, RNASE7, NUDT22, PGP, MICALL2,
ZFP36, CCL20, USP20, RPL7A, GCDH, KCTD5, GSTM3, WIPF2, SWI5, WIPI2, SIRT4, GRHL1, NAGK, SURF2, ARSA, PIGH, UBC, KCNQ2, AMDHD2, SLC17A7, MDH2, ODF2, BSG, DAD1, BIK,
DPM1, TMOD1, GGA1, MIGA2, UBALD2, FRG2, LRRC23, RPL31, CHPF, PLEKHB2, ESS2, RPL9, TECR, UBL7, PLEC, EHBP1L1, SH2D4B, ETV5, ACSBG1, ZNF114, TENT5C, PI3, HID1, FAM53C, CDH15,
NQO2, ZNF324, CCDC85B, BAMBI, LCMT1, HDAC3, INTS1, CHID1, BIN3, DPCD, PHETA1, PEX16, UPP1, MT1G, NDUFA11, NTMT1, SMPD3, MTSS1, HLA-E, TMC8, HPCAL4, MED29, COQ8A, CBR1, CHAC1,
PGF, SNAI1, INPP5K, CAMKV, PCYT2, POLR3H, JMJD6, NANS, TMEM52, LRRC46, PLEKHM1, DUSP5, RAET1G, ACOT2, MANF, CLBA1, STAP2, RPS13, SIRAL2, SLX1B, CHGB, MAPK8IP1, EMD, MAP3K14, DAGLB,
ATF3, MRPL10, TJP3, UBXN1, ZNHIT2, RPS27, NR4A3, IDH3A, PFDN5, EIF3K, IRF8, IL23A, CAMSAP3, ZNF669, ORMDL2, ABCA7, TUFM, FBXO33, RPS25, C11orf24, MFGE8, CDKN2D, MARK4, DENND3, ATP6V0C,
BAIAP3, ENPP2, CTU2, EGR4, BUD31, ARID3B, ERCC2, POLR2H, RPS2, SLC66A2, EFNA3, AURKAIP1, DNTTIP1, ZNF10, ACOX2, ULK1, RHPN1, FAM162A, RACK1, CHMP1B, PMPCA, RRP9, INSIG1, TMEM256, RNF24,
TMEM184B, PPP1R16B, GTF2B, MAPK8IP2, CYB5R1, SAT2, FKBPL, MLEC, GGCX, SORT1, TSPAN9, RPL4, AAK1, ROPN1L, RECQL4, MAX, ZNF622, POLM, PLXNA3, DAPK3, TOMM20, PPY, ENO2, CYTH1, AFMID,
PCDH8, TMEM120A, DOK4, LYPD3, SLC16A3, SMIM29, PPP1R15A, ARHGAP9, HSPA1B, ZDHHC11B, GMPPB, SLCO4A1, SUPT6H, MOB2, EMC6, SPPL2A, AGFG2, ZMYND19, APRT, SOD2, CAPN5, POP7, ZMIZ2, ATP6V1D, DCTN3,
PLAT, FAM234A, PTGES, SAP18, VRK3, SOWAHC, LIN37, PTGS1, INTS5, ANKRD1, FAM222A, SLC25A44, ZC3H12A, BBC3, DUSP12, PKD1, COLEC12, ABAT, ALKBH5, LMNA, WSCD1, PLEKHF1, TOM1L2, EXOSC4, ZKSCAN5,
MAST3, SH2D3C, RIMKLA, SLC2A4, IQCE, CHD4, INKA1, SNN, DUSP7, AP1B1, RPUSD2, EXT1, SLC25A25, ZFAND2A, TANGO2, MRPL40, NOL6, KLHL21, RNASET2, JMJD4, TUFT1, PAG1, FHOD1, TRAFD1, PPM1J,
MTMR14, DHDDS, PGK1, PTPRH, SPANXN3, TPPP, GPX3, CIAO1, UBE2S, SPATA33, CLSTN1, OASL, MICU1, MAD2L1BP, C1QL2, TRAIP, DDX24, CHKA, CMTM6, RELT, SLC38A12, MSX1, NTRK1, RPL27A, LMF2,
TSPYL2, RBBP6, RAB24, ZNF707, BBS7, RPS15A, STAT1, SPATC1L, ACADSB, SPSB3, GDPGP1, GCNT2, CTSV, ZFYVE27, FBXL15, EMC9, SAR1A, SERINC3, GBA2, RNF126, GMCL1, GDF11, LENG1, DGAT2, JSRP1,
GRB2, AURKC, TMEM41B, PUSL1, SAMD4B, PARD6A, SPATA2L, SCN3B, TOLLIP, CRK, AFTPH, LYSMD4, RPL10A, SLC30A3, SURF1, CKS2, COXFA4L3, SYVN1, PREB, PITHD1, ADARB1, DHDH, EMC3, SLC9A1, SGSM1,
RAP1GAP, STX1A, RFPL4AL1, AP5Z1, SAPCD2, PYCR3, ANKZF1, RPL3, RAPGEF3, TEX19, KCNN1, CDIPT, MIA3, LGMN, HMOX2, ZNF350, WRAP53, THAP4, CDK5RAP1, SELENOS, FAHD2B, TMEM59L, RGS16, QSOX1, KRT17,
DRC9, PLIN3, FXYD7, ETNK2, ZER1, ERRFI1, MED26, GDAP1L1, HTR3A, NPC1, EBNA1BP2, HSP90AA1, MGST3, LRRC59, LGALS1, ID4, SPAG9, EIF1AD, MPND, TEDC2, OLIG2, ERN1, DGKQ, EPAS1, TRPT1,
SPTAN1, SNAPC4, FLYWCH1, DENND2C, B3GAT3, GNG7, TBC1D20, HES7, PRMT2IP, TMBIM6, TMCC2, FAM117A, YIF1A, VAT1, SUN1, RNASEH2C, SLC25A28, ELOVL3, UBTD1, PPP1R3C, PSMD2, SLC23A1, TUBA1A, RBM42, VPS18,
CALU, FBXO31, NDUFS7, ARHGAP26, GRTP1, HEXIM1, ZMAT5, PPP2R5B, CYTH2, R3HCC1, NAT8, FBH1, GPR157, N4BP3, HS6ST1, CYSTM1, PDCD11, PAIP2B, CARS2, DNAAF3, RHEBL1, EIF2B2, RGS3, LRRC38, PTGES3L-AARSD1,
TRMT112, WHRN, SACK1G, DUSP18, TOR1B, MIDN, INO80B, HGS, SUPT4H1, ETV7, HMGXB3, OLFM1, SDHAF1, SEC11C, CALHM4, CFAP20, WDR54, NAPRT, STAT3, C19orf73, PPP1R35, SDF2L1, HYKK, TIMM17A, OSBPL2,
DCUN1D2, COX5A, GOLT1A, CREG1, GPR3, ENGASE, IFT27, FASTKD4, UBOX5, CDC42EP2, LRRC8E, RPS4X, FAM229B, EGR1, FBXO32, ULBP2, RAD51C, GTPBP3, CEBPA, ACBD7, CXXC1, MMACHC, PIP4P1, RHOF, NRIP3,
ZSWIM8, RPS17, KIAA2013, SLC2A14, WDR55, MORN2, MYL12A, IDI1, CETN2, SSTR2, ACTN2, TSEN54, CBARP, PHF1, TAGLN3, TUBB4A, NFKB2, TMEM255B, MAN2B1, SERPINB1, DHCR7, RAB40C, GPRIN1, FXYD1, TKT,
NDUFB9, HIF1AN, PRR5-ARHGAP8, NCOA3, PPP1R7, SEMA6C, SH2B2, BBS12, SNCB, ALDH3A2, CD40, NFIL3, FRMD8, TCTA, ANKRD13D, KRTAP11-1, SLC25A19, SLC25A39, CD83, PCDH1, PSMB4, FSTL4, TPRG1L, YTHDF1, TMC6,
TNFAIP3, RDH12, CRELD2, MARK3, ZNF354B, ZKSCAN1, NDUFA8, GUK1, TMEM41A, POLR2J, TCF15, GPAM, PPM1E, RPS26, FOXO1, GFPT2, CCZ1B, TMEM151A, ITGA2, TMEM201, PSMA5, C6orf89, WDR19, KIAA0513, BRAT1,
ATP5F1B, SMAP2, C2orf81, IFI6, TAF1C, CNNM2, ACHE, TECPR1, OTUD7A, TMEM177, CACNA1G, POLR3K, DNAL1, LGALS7B, SNAPC2, TRIB1, SPNS2, SLC39A4, PRDX5, ZNF90, GNAI2, TBC1D8, PPP1R1A, IRF1, KNTC1,
TNFRSF12A, PARS2, RPL35A, WDR47, IFT122, ZNF778, NOP9, CFAP157, GRIPAP1, PARD6B, MMP15, MAFA, POLR1D, OXTR, TULP3, RPL11, TTPAL, ISL2, HOOK3, HELZ2, PPP1R16A, CAPN10, TTYH2, PPP3CA, PLLP,
SNRPD2, PREPL, ZNF394, BRICD5, RNF123, MAP3K3, MRPL37, PDHA1, TOP3B, GPATCH11, ACSL3, CTSF, CLPTM1, RPA3, ZNF606, JUND, KCNAB2, RELL2, CCDC134, HLA-F, COX6B1, MOK, SKI, FZD5, ABCG1,
MYO1F, NDUFA3, FBXL20, STK4, CHMP1A, INAFM1, BRI3BP, ARRB2, MYLIP, EML2, MAP3K13, EDC4, OSGIN1, CYTH4, PFKFB4, METTL23, SULT1A4, HABP4, ADRB2, TSPAN33, RNF40, CNNM4, RDH13, DACT3, TMEM120B,
HAGH, MAN1C1, BAK1, TRAPPC6A, AZIN2, COX6C, CTDP1, EPOR, NLRP1, TRMT61A, FERMT3, WBP2, GPS1, SYT12, NOMO2, EIF5A2, FLAD1, SELENOO, PDPK1, ATP5IF1, EVI5L, PPP1R12C, SUFU, FGFR3, ADPRHL1,
PSEN1, NKD1, ANKRD37, STARD5, CPT1C, SBF1, CPT2, CCDC126, SLC25A42, GATA4, ZNF222, KBTBD3, C1orf226, APLF, CD55, C22orf23, PFKFB3, MAST4, MOCS3, JAGN1, SH3PXD2B, TBCC, LIPE, EDA, EEPD1,
EIF3G, TEX2, ZFP41, RNF25, MAP1S, MSX2, TIPARP, C1orf50, ZCCHC14, RNF4, ETFBKMT, KIF9, KLHL17, SRGAP2, SPG7, LMTK3, GDPD1, PPFIA1, TDRKH, NKIRAS2, OAZ2, WDR45, VAMP1, CPEB4, ATP6V1A,
ABCB1, RMC1, CST2, SPICE1, KRTAP19-5, SIPA1, DDX49, ZDHHC24, VWA5A, RPL8, NOMO1, MT1F, TJAP1, ZSCAN16, TAC4, C2CD2L, GMNN, ZNF316, PTRH1, FAM8A1, PPP1R12B, PABPC1L2B, HS1BP3, MLXIPL, ZFYVE1,
ASB8, ATP6V0E2, UFSP1, PRICKLE1, DYRK3, PRKAR2A, DGKI, STK17A, SLC25A11, CDC34, RRAGA, GOSR2, TTLL3, ORMDL3, APMAP, AKAP12, RETREG3, SIRT2, CBX7, IDH3G, CRB3, PRKCA, PSME2, ARRDC1, DNM2,
ATP6V1F, PISD, MAP3K9, DNAAF2, INTS11, CASP9, FN3KRP, SPNS1, CRIPT, CD82, MINDY2, RAB5C, RNF31, MPC2, CABIN1, CTNS, CLIC3, CHAF1A, ALKBH7, PTRH2, ICAM3, ZNF530, ARL8B, GALK1, TSTD1,
POMGNT2, USP30, TIGD3, UQCRC1, STARD7, ANKRD42, C1QL1, ZNF200, POLR3A, ISG20L2, AP2A1, ID2, COL5A3, FRY, SEL1L, TAF13, INPP5F, SH3GLB2, ASNS, SELENOK, PDE4DIP, KLF5, CLCN7, ZNF526, PGRMC1,
HBEGF, RTF1, IFNAR2, VPS16, NIPAL3, POLR1E, NOTCH1, SHPK, PINK1, FAM50A, COL6A1, TUT1, EHD4, SOCS3, TMEM115, LTB4R2, FGFR2, ANAPC11, NPHP4, OS9, ARG2, ADIPOR2, COL6A2, COLQ, AIF1L,
ZNF696, NCOA1, TRIM3, LACC1, CREBRF, ATP5PD, GIPC1, ZNF211, METTL26, VPS8, ABCF3, WSB1, RPAIN, GFOD1, TMEM208, CISH, MVD, RPL37A, SMPD1, PCYOX1L, FBXL14, CD320, CLEC11A, CCNF, RASGRP2,
PAXX, MED9, TSTD2, SCYL1, TOX4, ENKD1, ZBTB48, SPATA2, ALS2, RIMS4, ORAI1, PLTP, PSMB3, ZNF480, ZNF174, ZMYND10, ATP7A, SMIM1, KCTD11, VAX2, ZMAT4, MCOLN1, SLC38A1, RFPL4A, CASTOR2,
SERF2, PXMP4, SPIB, ZNF44, TRAF4, REEP1, VAMP3, TBC1D16, CDK20, UBAP2, PIAS1, GGT7, CCNB3, MALSU1, RBM38, CISD1, MYZAP, TUBGCP6, LMBR1L, CACTIN, WFS1, RNF227, BRMS1L, ARMC9, BORCS5,
SLC26A6, SPSB2, GNAZ, RPL13A, PLEKHH3, GYS1, ADAMTS17, APBB3, NCAM1, WNT9A, TTC21A, TTC1, ACSS2

Decreased expression (2124):
SERPINH1, TRIP6, CLPTM1L, NNMT, AP1M2, PCLO, HSPB1, HDGF, TPM1, DTYMK, TYMS, TMSB4X, TXNRD2, LSM7, HRNR, CMTM3, CKAP4, PFN1, PCBD1, FHL2, PDLIM1, LOXL1, PHLDA3, PPP1R14B, TUBA1B,
MFAP2, CRYAB, STMN1, NME4, CDK4, FSTL1, S100A10, S100A2, SCARA3, GNAS, PMF1-BGLAP, CSDE1, PDLIM2, RHOBTB3, KCNN4, TAGLN, AXL, CENPM, IRAK1, FRMD6, RBP1, GNB1, MAGED1, TSPO, FUCA2,
CCND1, SHISA5, RAN, PSMB5, BIRC5, SORBS3, AMIGO2, NUPR1, CAV1, ITGB5, PHF19, EDN2, GSDMD, ARPC1B, COMMD4, ANXA1, HNRNPUL1, UBTF, COMMD7, MDK, NDUFAF8, ADI1, NUCKS1, PEF1, KRT80,
CTSC, SNX17, TLE5, UBE2E3, SRI, SRMS, COMT, ANXA8L1, HAPLN1, MICALL1, KRT75, SDC1, CAPN2, RAB32, PTMA, EMP3, LARP6, RPS27L, JTB, IL18, IFITM2, TNFRSF1A, HDAC7, RBM3, MARVELD1,
RANBP1, TRIM16, YDJC, GPC1, ANXA2, URGCP-MRPS24, SPARC, UCK2, LOXL4, MYL2, DNPH1, CD151, TFDP1, NCS1, HNRNPC, BRK1, UBE2C, RAB15, CUEDC1, NEK6, DDX54, MOV10, KRT81, YBX3, SMAGP,
SUN3, HIGD2A, AURKA, HNRNPD, TUBB6, EIF4G2, IFITM3, FIS1, ANP32B, FOXD1, MTCH1, COX8A, SUMO2, VOPP1, NELFCD, APEX1, NT5C, CAMK1, VIM, LIMK2, ATN1, CAPNS1, MTA3, TAGLN2, C1orf198,
PEA15, VPS72, ANAPC16, CHRAC1, TIMCC, KCNMA1, FOXM1, TGFB1I1, PARVA, HMGB2, NSD2, SNX5, CNN3, CRTAP, AP1S1, MORF4L1, TUBA1C, NF2, THY1, KLK6, TPX2, MYBL2, TRPM2, SMARCB1, SZRD1,
HCFC1, MTHFD1L, PTPRA, MYEOV, EVA1A, QPRT, SCRN1, MARCKSL1, PTPRF, BAX, PYCR1, HSP90AB1, MMP24, MISP, ERH, CTDNEP1, PPP4C, TNNT2, TXNDC5, STOML2, DDB2, LRRC41, PLEKHJ1, DMKN, SSRP1,
ZYX, HOMER3, EIF6, ID3, MAGED2, TUBB, BABAM2, ZNF580, CUL4A, CCDC102A, CALB2, C12orf57, CAVIN1, MCRS1, LAYN, ALDH3B1, PFN2, IRS1, IFRD2, BABAM1, TSEN15, MCM3, NPM1, SIRPA, COL1A1,
NCF2, SEPHS1, SYDE1, GNG5, P3H3, BACE2, CCNB2, PFDN1, ACTN1, SYTL1, LMNB1, UFC1, GABARAP, EI24, MAPK12, FIBCD1, PHLDB1, MSANTD3, PACSIN3, MAP4K4, VPS35L, SOX12, COL16A1, DNAJC9, HSPB8,
GTF3C6, USF2, MAF1, PRR5L, LTAP1, PLP2, MCM5, ITPA, KCTD15, NCOR2, S100A11, RNF7, HDDC2, DEK, TP53I3, EPS8L2, XRCC6, HNRNPK, SYNPO, CALM2, PCBP4, RBX1, TAPBP, CCDC9B, PRRX2,
ZNF428, VSTM1, BCAT1, ARHGEF40, ID1, CHCHD5, UQCC2, SPATS2L, KPNB1, MRPS16, SUGCT, CNDP2, MRPS7, BEX3, ARLN, CPNE2, MBOAT7, ANXA11, TPGS2, B4GALT2, LSM4, LARP1, ARF5, ITGAE, ILF3,
HAX1, TMEM123, ANXA10, CNPY3, TMEM98, LSM5, AP2M1, DERA, PTPMT1, RPN1, C1orf53, ENOSF1, HCFC1R1, NAP1L1, SMG9, DAZAP1, NME3, SLC35D2, PLAC8, HINT1, WDR77, RCC2, LAMA5, NR2F6, KEAP1,
CCND2, RCN1, FJX1, UBE2Z, HNRNPA2B1, MID1IP1, PSMC3, MMP14, COL4A2, XBP1, CSE1L, SRPX, TNS3, RAB34, ZCCHC3, DBN1, EIF4EBP1, BID, PSMB6, HNRNPAB, CMTM7, NBDY, MEPCE, VAMP8, LTBR,
GPX8, ATP5PB, RBMS2, JDP2, ATP5MC2, TBKBP1, WDR18, EIF2B5, PRKRA, FADS2, MZT2A, PRELID1, ANO2, CDK2AP1, PPP2R1A, PPP4R1, YWHAQ, TMEM109, BAG2, CC2D2A, MZT2B, SDR39U1, CDKN2C, MAP3K6, TNNT1,
KRT8, RAB1B, PYM1, NQO1, TIMM13, MAP3K20, NDST1, EPC1, SNRPC, ADGRE5, HSPE1, EFEMP2, MSL1, RNASE12, PXMP2, ZNF655, MANBAL, TRIOBP, SERPING1, SERPINB6, UGDH, DAB2, SELENOH, HNRNPDL, USP5,
CD276, PGM1, LSM14A, RNASEH1, MPDU1, FST, GLS2, ITM2C, EDIL3, MRPL30, ADNP, APOBEC3C, CCT5, BANF1, DUSP3, ABHD14B, TACR1, RNF103-CHMP3, USP22, TOMM22, ZC3H7B, DIPK1B, INPPL1, MAZ, GSTZ1
